GSE111247 11 V 3 TEMOZOLOMIDE HUMAN
Homo sapiens, Enrichr library RummaGEO DrugPerturbations 2025

Study: GSE111247
Set type: genes differentially expressed after treatment with a drug or compound
Resource: https://rummageo.com/

Up-regulated or higher (1060):
PLK2, NAT8, WDR46, EIF4G2, CLU, RPS21, RAB8A, UBTF, UBE3C, RAD54L, FANCG, XRCC1, FAM120A, PPIL1, HMMR, MRPS7, TARDBP, CALM1, SNRPA, CCNB1, TNRC6C, GTSE1, ABCF2, SMARCE1, CBY1,
NAA10, STXBP6, CALML4, CCNF, SNRNP200, ESCO2, SSX1, TUBG1, SLC7A6, TPM3, ADSL, NME1, TIMM23, PLCB3, MACROH2A1, DHX33, GNB1, RAB11FIP1, TUBB6, FRMD3, ATP5MF, PLK1, PSMB6, LMNB2, PFAS,
SMIM29, FUBP1, MRPL16, SMARCD2, UBP1, FBN2, ZNF695, LSM4, ENC1, DHODH, RPS19, LOC102724428, HROB, PA2G4, PSMD11, TMEM106C, CCT2, DYNLL1, KIF2C, PPP1R8, XRCC2, EFEMP1, POMZP3, LAMP5, CDCA5,
ASH2L, PSMB3, RCC1, TAGLN2, SKA1, COA4, C21orf58, L3MBTL2, RFC5, QRICH1, CMTR1, LRRC59, MEX3A, PHF8, HADH, HNRNPAB, SLIRP, PPP2R1B, TMPRSS4, TRIM28, NUP93, PHF19, RNASE3, POLE4, IQGAP3,
UFD1, GPATCH4, PSMD4, C6orf58, MYO19, CTXND1, NHP2, TIPE1, MRPL1, SPANXB1, ATP5F1A, TK1, GPR39, QTRT2, GLRB, NEK6, TUBA1C, TSPAN15, CDCA8, ICMT, NIP7, BMP4, FSCN1, SMTN, RPS8,
SULF2, GINS3, IL7R, VARS1, IMPDH2, ERCC2, PRKDC, TMEM14B, PRELID1, KNSTRN, TUBGCP3, ANKLE2, RNASE7, IPPK, HNRNPL, EWSR1, SLC19A1, SLC25A5, POLA2, SMYD5, MRPS27, DDX39A, VDAC3, COL17A1, GTPBP4,
PFN1, PSRC1, SNRPE, EZH2, RPL7A, HNRNPA1, TUBB, UBE2N, POLR1A, NSD2, DBF4B, SNRPC, WARS2, POC1A, HSP90AA1, HNRNPUL1, DRP2, APEX1, NCAPD2, AHCY, COG4, VSIR, RABEPK, TPM1, SLC25A21,
WNT2, SF3A1, TTL, TUBGCP4, FLG, SLC25A15, CDC25C, PYGM, RPL41, PLAU, EDN2, PGK1, NOP56, EFTUD2, PSMA7, KIF4A, SUV39H1, CTPS1, UCK2, CS, NUP98, PHB2, KHDRBS1, STK38, PDCD11,
GPR78, CACNG2, NUP205, PDGFB, BCAM, IGFBP6, NUDT1, CSTF2, RANGAP1, PRSS23, NDUFS5, POLE, NVL, VTA1, MCM3, INCENP, ASF1B, PRKD1, LRR1, COL18A1, CNN2, ANAPC1, GALNT2, EIF3C, NTF3,
TUBA1B, PTMA, CFAP251, FANCA, PPRC1, H3C7, ATXN10, TPX2, MRPL18, MRPL11, MRPS5, ATP5MC1, COXFA4, RPL10A, VPS72, ARHGAP19, EME1, CDC25B, PRPS1L1, ERCC3, FANCI, NUP85, WAS, FKBP1A, AFAP1,
PTCD3, HNRNPK, ARHGEF10, MYH9, PKN3, RFC4, CDC123, GLE1, COX5A, YWHAE, PFDN1, FCGR1A, HNRNPM, GYPC, RPS4X, BCL2L12, GINS4, ILF2, TRIM59, RYR3, LDLR, C5orf46, TNS3, WDR74, STIP1,
CSTF1, NCAPH, ACP4, TRAIP, CERK, CLN6, BMPER, RAN, SGPP2, NOPCHAP1, KIF24, DTYMK, CLPTM1L, SHPK, ILK, GRPEL1, TRIM14, GARIN2, UBAP2, RBM3, SMARCD1, ANLN, CDKN3, MAP4K1, HUNK,
ASCC2, ACAA2, CHCHD3, KIF23, BUB3, CYP27B1, CDH13, HDGF, REEP4, TRMU, PEG10, RFC2, PTPRQ, TTI1, COQ3, UBE2G2, PDLIM1, CALHM5, SNRPD2, ODF2, CKS1B, RPUSD4, RBM5, DNAJC6, NDUFA9,
MTCH2, LIMS3, ANKRD54, FAF1, DCPS, MRPL9, AURKB, TERF2, TGFBRAP1, POFUT1, COPS6, CDKN2C, DCTN3, SSRP1, PRMT5, RCCD1, GINS1, KLF10, NSUN2, COL7A1, CHD3, KIF21B, STOML2, MECR, WDR1,
CENPA, TCP1, HNRNPA2B1, TDP1, VANGL1, VIM, NUAK2, CLSPN, GEMIN2, RANBP1, CHML, PXMP2, RTCB, ZMIZ1, GNPDA1, UXT, MYOF, MCM10, S100A13, TIMM22, CIROZ, ELP6, KLK1, SPIN4, TAF5L,
NOP16, RPL32, NOC2L, EHD4, PRPF4, SHMT1, ACMSD, TNFSF11, EXT2, SNRPG, NCAPG2, FOXRED1, ZNF714, MAT2A, CEP89, FLNB, BCAS1, MCM5, ADCY1, CORO1C, POLE3, PDE7A, PLP2, RPL35, SNAPC1,
CENPO, B4GALNT1, HARS1, RTKN2, DHDDS, SF3B2, FANCE, LIMCH1, MRPL24, NES, RPL11, METTL3, INAVA, HLA-F, CHAF1A, RUVBL2, CAMKK1, HIRIP3, CNN3, PSMC3, EIF3D, PDGFC, STARD7, PFKFB4, PGAM4,
EEF1G, POLDIP3, POLR1B, MTOR, LAS1L, ELAC2, DKC1, CORO1A, ANXA2, CPA4, UPF3A, KIFC1, LSM2, POLE2, USP32, ALYREF, HMBS, TGIF2-RAB5IF, ZNF530, TACC3, URB2, WDR5, CCND3, RHNO1, FEN1,
LHFPL6, RUVBL1, ST3GAL4, TIMELESS, KIF18B, DES, SYNJ2, S100A10, CTNNBL1, WRAP53, PIGU, TOP3A, RBM8A, MFAP5, HPX, CCL2, COL25A1, IFT122, GBP1, LY6G5B, TXNRD2, LFNG, RRP9, PHLDB1, CDK2,
UTP14A, MTHFD1, FANCD2, TFDP1, FOXF2, RPL7L1, DHFR, ACSS1, VDAC1, MYL12A, EIF3B, CENPP, RNPS1, TAC4, CCNB2, SPANXA2, TOMM5, STARD5, TEAD4, TRA2B, VPS4A, MAPRE1, RNF121, IPO9, FOXD4L6,
ANAPC7, PSMD2, SOAT2, ATP13A4, CPSF6, PIP5K1A, SLC35D4, NUTF2, NOP58, PRDX1, TIAM2, SPC24, BZW2, PSMB5, TMEM176B, H2BC9, RPS3, ZC3HC1, NCOR2, TICRR, EIF4G1, FKBP4, C1QBP, PDCL3, BIRC5,
KIF22, HMGB3, TOMM40, FARSB, ZIK1, PRIM2, NELFCD, SOD1, SNRPB, COQ2, UQCRFS1, CASP2, H2AX, PM20D2, EIF4A3, SHCBP1, VPS45, RPS10-NUDT3, UBE2C, RPL15, BAZ1B, XRCC6, RRM1, MOCS1, POLR1E,
SNU13, PORCN, FBL, PCDHGB5, GEMIN4, SLC35F2, HSD17B10, ENO3, HNRNPU, PLXNA4, TSR2, DIS3L, ARMCX4, CHD4, NOP14, GOT2, EIF4ENIF1, SH3D19, RBM19, SPAG5, ALDH1L2, GTF3C2, SACK1D, ALDH1B1, PYGL,
MDH2, HOGA1, ZNF207, SRSF3, CEP72, LIN9, AHSA1, TSPAN2, PTN, CDC45, SEPHS1, RPL14, CACNG4, WDR3, SPMIP3, ABL1, LPL, NF2, XRCC3, RPS7, OTULINL, CUL1, CARHSP1, HNRNPR, GRK6,
TRIP13, NLE1, UQCRC2, ZW10, PRDX3, UTP20, POLH, BACE1, ADCY8, PADI2, CENPW, EXOSC3, PSME3, ATP5F1B, NPAS4, DNAJC17, RPL12, SUCLG1, CTNNA2, ANXA1, EIF4H, DCLRE1B, EIF4A1, PPP3CA, COL4A2,
CCNE1, FSTL3, CEBPA, GPRASP2, HNRNPH1, PAQR5, NAV2, ITSN1, YWHAH, TIMM10, UCN2, EZR, DGCR8, COMMD1, CHAF1B, TKT, CENPM, GTF3C5, EXOSC9, GLYR1, POTEF, SF3B3, RPLP0, PABPC4, TNNC1,
TTC38, CCT3, POLA1, MCM7, RACGAP1, GPRIN2, UTP4, USP43, SLC13A1, POLR3K, RSU1, SRSF7, RNF26, KPNA2, CAPN2, CASC3, HAUS7, HS6ST1, NEDD9, NOL11, FIRRM, TUBA4A, RPSA, MXRA7, PPIA,
BLCAP, MRM2, UBR7, SRI, EXOSC2, WDR4, RPS2, OSBPL5, HNRNPA3, HNRNPUL2, NUP188, ANXA6, NAP1L4, NHEJ1, THBS1, PPFIA2, AGK, CERS2, CDC25A, NONO, THRAP3, PPM1G, RNASEH1, LMNB1, SRP68,
BRI3BP, PLOD1, MRTO4, C4orf46, ACOD1, DNAJC5, PTDSS1, MCM6, DDX23, MKI67, ANKLE1, EIF5AL1, TJP2, GUSB, SRSF5, EIF2B3, TPI1, RPL19, SAE1, UBA52, KIF20A, LYPD1, TTLL4, MRPS18B, PCDHA4,
TIMM21, FAM216A, IPO4, BANF1, PITRM1, ATP5PO, CKAP5, MSN, BYSL, ZWINT, RAD51, MCCC1, PSMC1, CCT7, LARS2, HMGB2, SLC4A8, FFAR1, SAPCD2, GLIPR2, MYADM, ZYX, ABCC3, MRPL51, PGAM5,
PPP4R1, PRPF19, TCF19, NOL6, SDHB, DDX39B, MGME1, BRD9, TRAP1, TRMT44, AFG3L2, RPS26, MRPL32, CEP85, PSMC5, DDX56, PNN, RNASEH2A, HNRNPD, EIF2D, EIF2B1, MB21D2, CCT8, ANKRD52, DNMT1,
HNMT, COMMD9, EPPIN, RPS17, ZNF738, ARHGEF39, MRPL15, MRPL37, SVEP1, PDAP1, SNRNP25, NEDD8, TOMM22, SFXN1, MYLK2, PKP4, EDN1, U2AF1, RPIA, PITX2, LRIG1, MRPL41, ALX4, URB1, IPO5,
SLC25A4, PAWR, NUDT16, SF3A3, E2F1, CALM3, SRSF2, RRM2, TCOF1, PSMC3IP, NUP88, GAPDH, FBLN5, TTF2, ANKFY1, ILKAP, ATP5PB, PTTG1, MUC6, ILF3, MYBL2, YBX1, GINS2, ESPL1, RPS23,
AURKA, FOXM1, RBMX, NXN, POLDIP2, PAICS, NIFK, RASSF1, CHD1L, MDC1, S100A2, EBNA1BP2, SUN2, HYI, BRD8, OSGEP, MYCBP, SRSF1, TMEM237, RFT1, SLC10A4, FUS, TRIT1, DROSHA, HMGN2,
BUD23, TPM4, CDK5RAP1, MTA2, APOBEC3B, LGALS1, SUSD2, PLCXD1, RBPMS, USP5, DNAJC9, KAZN, FKBPL, PRIM1, CARS2, AUNIP, PPP5C, METTL1, UBE2T, MRAS, VDAC2, UBB, KBTBD8, TMX2, EPHA6,
SFPQ, ACTG1, PTPN1, DHX15, PCLAF, EIF2B5, AXL, CAPZB, ARNT2, PABPN1, TXN2, TRAM2, DHX9, PNO1, MCM4, PARK7, CCT6A, PPP2R5D, SERBP1, SLC26A3, PDRG1, DUSP9, TTC27, SLC43A3, PARP1,
TNPO2, DAZAP1, TRA2A, FMO1, PHF5A, LSG1, AMOTL2, ATAD2, PMF1-BGLAP, RFWD3, OXCT1, CDCA3, HSPA8, AHNAK, ATP5MG, SNRPF, SEH1L, IMMT, MYL6, FN3KRP, TROAP, VCL, SRF, EPB41L2, E2F8,
RPS18, MLH1, TFAP2C, CPSF7, ANKRD13A, SNRPD3, HSPE1, SLC25A3, CCDC89, MPHOSPH6, TSR1, ITIH5, LURAP1, PRPF8, TGIF2, ACOT7, UBIAD1, E2F4, BOLA3, NDUFAF5, RBX1, ARL6IP1, KPNB1, TLN1, GEMIN5,
RRP8, PSMB7, CDAN1, CDC20, RMDN3, ALDOC, ST3GAL5, AATF, PPIF, RUNX3, POLR2C, HAUS8, EML5, CCN2, DTD1, NIPSNAP3A, SCFD2, CSTF2T, PDZRN4, RECK, GSTP1, EXOSC10, TTC4, SPECC1, RTL10,
RFC3, HNRNPC, PRC1, NUP107, PNPT1, RBM12, SMC1A, ARHGEF26, ADAMTS6, TOE1, JPT1, ELAVL1, SNRNP40, TMEM176A, DDAH1, TGFB1I1, H2AZ2, SORD, POLR1G, MRPL58, PDHA1, ERAL1, UBE2I, CIP2A, RPL27,
DDX47, NOLC1, HAPLN1, RIPOR2, DNAJC11, H3-3B, CCT5, CTDSPL, AJUBA, SRMS, WDR77, CYP3A43, AMOTL1, TUBB4B, PTGFRN, PINX1, SIGMAR1, PYDC1, DPY19L2, DARS2, UBE2S, HSP90AB1, DDX51, NOB1, CD101,
APELA, TSFM, NCAPD3, DLST, CENPV, PHB1, PRKAG2, SAAL1, PRNP, ACBD7, RPL37A, ENO1, RPL30, GLIS3, PPIH, XRCC5, WDR62, KARS1, UHRF1, PDSS1, DDX27, CAP1, CHTOP, CBX5, CNTROB,
PHETA2, TYMS, NAT10, AKAP5, RPL3, PIMREG, NUDC, HPCAL4, MYL12B, ANAPC15

Down-regulated or lower (755):
AADACL2, ABHD17C, ABHD2, ABHD4, ABHD5, ABHD6, ABTB1, ACD, ACVR2B, ADAM17, ADAMTS13, ADIPOR2, ADM2, AGAP2, AGBL1, AGXT, AHR, AK5, AKAP13, ALKAL1, ALPK1, ANG, ANGPTL4, ANKRA2, ANKZF1,
ANO10, ANXA7, AP1AR, APOBR, APOD, APOL1, ARHGAP12, ARHGAP24, ARHGAP30, ARHGAP9, ARHGEF3, ARL11, ARMCX3, ARSG, ASMTL, ASPDH, ASTE1, ASXL3, ATF3, ATF4, ATG13, ATL1, ATP6V0D2, ATP6V1C1, ATP6V1E1,
ATXN1, AZIN2, B2M, B3GNT9, B4GALT5, BBC3, BCAS3, BCL10, BCL11B, BCL2L11, BCL6, BDH2, BEX2, BHLHE40, BLOC1S4, BNIP3L, BTBD3, BTG1, BTN3A1, BTN3A2, C11orf71, C16orf54, C17orf58, C1orf116, C1orf54,
C5AR1, C9orf72, CA12, CA13, CA9, CAB39L, CACNA1F, CACNG1, CBARP, CBR1, CCDC154, CCDC28A, CCDC69, CCDC71L, CCDC85B, CCDC9, CCN6, CCSER2, CD72, CDH5, CDHR1, CDKN1B, CEBPB, CEMIP, CERS1,
CERT1, CFAP36, CFAP69, CFAP73, CHAC1, CHMP1B, CHORDC1, CHPF, CHRM4, CHST15, CHST8, CIB2, CLCN3, CLIP3, CLN5, CMIP, CNIH3, CNOT10, CNTNAP4, COL21A1, COMMD7, COPZ2, COQ10B, CPB1, CREB5,
CREBRF, CRYAB, CSGALNACT2, CSTB, CTAG1A, CXCL8, CXXC1, CYB561, CYBRD1, CYP51A1, DBNDD2, DCAF6, DDIT3, DDIT4, DDIT4L, DENND1A, DEPTOR, DERL1, DHRS7, DHX32, DHX40, DHX58, DIRAS2, DIRAS3, DNAAF9,
DNAJB9, DNAJC12, DNAJC16, DNASE2, DOCK4, DOCK9, DRAM1, DRD4, DSCAM, DTNB, DUSP10, DUSP16, DUSP28, DUSP3, DUSP4, DUSP5, DUSP6, DYRK3, EAF1, ECH1, EDEM1, EEIG1, EFHD1, EIF2AK3, ELF3,
ELFN1, ELOVL7, ENTPD3, ENTPD4, EPC1, ERN1, ERP27, ERP29, ETV1, EVA1B, EXD2, EXOSC6, EXTL3, FABP3, FAM114A1, FAM117B, FAM171A2, FAM171B, FAM174A, FBLL1, FBXL20, FBXL8, FBXO2, FBXO38, FCHSD2,
FDPS, FEM1C, FGF10, FGF13, FGFBP2, FICD, FILIP1, FLRT3, FMNL3, FNDC4, FOXL1, FOXL2, FOXO3, FOXO4, FRAT1, FREM1, FRK, FTH1, FYCO1, FYN, FYRD1, GAA, GAB2, GABARAPL1, GALK2,
GALNT15, GAREM1, GCC1, GCLC, GID4, GLDN, GLMP, GLRX, GLTPD2, GNB5, GNPDA1, GOLGA2, GOLGA3, GOLGA8B, GOLGB1, GORASP2, GPAT3, GPHRB, GPNMB, GPR150, GPR153, GPR157, GPR158, GPR179, GPR37,
GRAPL, GREM2, GRHL3, GRIA1, GRPEL2, GSAP, GSDME, GSPT2, GSTA4, GTF2IRD2B, HACE1, HBP1, HCST, HECA, HELZ2, HERPUD1, HEXA, HMGCR, HMGCS1, HMOX1, HOMEZ, HOXB6, HSD17B11, HSD17B14, HSD3B2,
HSDL1, HSPBAP1, HTR7, ICAM1, IDI1, IDNK, IER2, IER5L, IFI44L, IFIH1, IFIT2, IFIT3, IFNB1, IFT20, IFT46, IFT70A, IGDCC3, IGDCC4, IGFL4, IGIP, IGSF10, IGSF3, IL17D, IL1A, IL2,
ILRUN, ING4, INPP5A, INPP5F, INSIG1, INSIG2, IQCK, IQSEC3, IRAK2, IRF2BPL, IRS2, ISG20, ITGA2, ITGA6, ITM2C, ITPRIPL2, JARID2, JMY, JOSD1, JTB, JUN, JUND, KAZALD1, KBTBD3, KCNN1,
KDM6B, KDSR, KIAA0513, KIF13B, KLF11, KLF3, KLF4, KLHL2, KLHL24, KLHL36, KLHL5, KREMEN1, KRIT1, KRT34, KY, LAPTM4A, LARP6, LCN2, LDHD, LEF1, LGALS9C, LGMN, LINC02798, LINGO2, LIPT1,
LMBRD1, LMO2, LMTK2, LONRF1, LPAR3, LPIN1, LRIG1, LRIG3, LRP12, LRRC37B, LRRC49, LRRC75B, LTAP1, LY96, LYSET, LZTS3, MACO1, MACROH2A2, MAFF, MAGED1, MAGED2, MANBA, MANSC1, MAP1LC3A, MAP3K9,
MATN2, MAX, MCOLN3, METTL23, MID1IP1, MIMS2, MMP12, MNT, MOAP1, MOCS3, MOV10L1, MSMO1, MSX1, MTHFR, MTURN, MUSK, MXI1, MYO1E, N4BP1, NAIP, NAMPT, NBPF11, NBPF15, NBR1, NDST3,
NEBL, NEO1, NEU3, NFKBIA, NGRN, NICOL1, NME4, NPAS2, NPC1, NPC2, NPHP1, NR1H3, NR4A2, NR4A3, NRCAM, NSUN4, NT5E, NTN1, NUCB2, NUMB, NUPR1, OCEL1, OCLN, OLIG2, OPHN1,
OPTN, OR2L3, ORAI3, OSBPL10, OSBPL2, OSCAR, OSER1, OTUD1, PANX2, PAPSS2, PAQR8, PARP14, PCDHA10, PCDHGA4, PCDHGA6, PCMTD1, PCMTD2, PCSK1N, PCSK9, PDCD4, PDE8A, PDIA5, PDK3, PDP2, PDPR,
PDXDC1, PDZD2, PFKFB2, PHC1, PHF11, PHLDA1, PHOSPHO1, PHTF1, PHYH, PIERCE2, PIGBOS1, PIGR, PIH1D2, PIK3IP1, PLA1A, PLA2G4C, PLCD1, PLCH1, PLCL2, PLD3, PLEKHB2, PLEKHF1, PLEKHG1, PLEKHH2, PLEKHH3,
PLPP3, PLPP5, PLPP6, PLS1, PLXNC1, PNCK, PNKD, PNRC1, PPARA, PPIC, PPM1K, PPM1M, PPP1R3D, PPP4R4, PRB2, PRKAR2B, PRMT9, PRNP, PROB1, PRR23C, PRSS2, PRUNE1, PRXL2A, PSAT1, PSEN1,
PTGER1, PTGS2, PTPRE, PTPRH, PTPRJ, PTPRK, RAB22A, RAB25, RAB29, RAB2B, RAB31, RAB33A, RAB3IL1, RAB7A, RABGAP1, RABGEF1, RALA, RAPGEF3, RASA4, RASD1, RASL11A, RASSF10, RBM33, RCAN2, RCBTB1,
RCN3, REEP6, RELB, RELL1, RERG, RGS6, RGS9BP, RHOQ, RIGI, RIMS3, RNASE4, RNF103, RNF13, RNF14, RNF145, RNF146, RNF157, RNF185, RNF19B, RNFT1, RPGR, RRAGC, RSPH3, RTN4, RUNDC1,
SARAF, SAT2, SC5D, SCAND1, SCD, SCG3, SCGB1D1, SDCBP, SDR42E2, SEL1L3, SELENOS, SEMA4C, SEMA5B, SEPHS2, SERINC1, SERINC3, SERINC5, SERPINI1, SH3PXD2A, SHFL, SHROOM2, SLC10A6, SLC12A5, SLC12A6, SLC14A1,
SLC15A4, SLC17A5, SLC1A1, SLC27A1, SLC2A10, SLC2A3, SLC33A1, SLC35H1, SLC38A1, SLC39A11, SLC39A4, SLC39A8, SLC41A2, SLC44A3, SLC45A4, SLC48A1, SLC49A4, SLC50A1, SLC67A2, SLC6A15, SLC9D1, SLITRK6, SMAD9, SMIM10L1, SMPDL3A,
SNN, SNORC, SNRK, SNTB1, SNX9, SOCS1, SOCS2, SORCS1, SOS2, SOWAHC, SP100, SP9, SPATC1, SPIRE1, SPIRE2, SPON1, SPRED2, SPRY1, SPRY2, SPRY4, SQLE, SRD5A3, SRGAP1, SRXN1, ST3GAL1,
STARD10, STARD4, STAT2, STAT5A, STOML3, STS, STX3, STXBP1, SUSD6, SWT1, SYCP2, SYNPO2L, SYT1, SYT14, TACC2, TAMALIN, TAPBP, TBC1D19, TBC1D20, TBC1D26, TBC1D4, TBL2, TBX3, TCAP, TCEAL6,
TCP11L2, TENM4, TEX46, TGFA, TGFBR3, TGIF1, THEMIS2, TIGD6, TLCD1, TLCD2, TLE1, TLR9, TM4SF19, TM9SF2, TMCC3, TMED10, TMEM121, TMEM140, TMEM151A, TMEM154, TMEM156, TMEM192, TMEM248, TMEM260, TMEM35B,
TMEM41B, TMEM47, TMEM51, TMEM54, TMEM59, TMEM60, TMEM63A, TMEM67, TNFRSF14, TNFRSF1B, TNFRSF21, TNFSF9, TP53INP1, TP53RK, TPBG, TPD52L1, TPGS1, TPRG1L, TPT1, TRANK1, TRIB3, TRIM2, TSC22D3, TSGA10, TSHZ2,
TSLP, TSPAN1, TSPAN33, TSPYL2, TSSK3, TTC39A, TXNDC15, UBAC2, UBE2H, UGCG, ULK1, UNC50, URI1, USP53, USP54, USP6NL, VASN, VGLL4, VHL, VPS26C, VPS37D, VSTM4, WASHC2A, WASHC2C, WDR19,
WDR37, WDSUB1, WIPI1, WLS, WSB1, XAF1, YIPF4, YPEL2, YPEL3, YPEL5, ZBED3, ZFP36, ZFYVE28, ZMAT4, ZMYND8, ZNF217, ZNF224, ZNF395, ZNF397, ZNF425, ZNF436, ZNF516, ZNF517, ZNF740, ZNF766,
ZNF774, ZNF775, ZP4, ZSCAN18, ZXDA
